# AA-76-VE74_1uM

Organism: Homo sapiens
Source: Harmonizome dataset NIBR DRUG-seq U2OS MoA Box Gene Expression Profiles
Set type: drug perturbation
Association: gene-drug perturbation associations by differential expression of gene following drug perturbation
Measurement: gene expression by RNA-seq

Dose=1uM, SK&F 105809, Lipoxygenase Inhibitors;Cyclooxygenase (COX) Inhibitors;Non-Steroidal Antiinflammatory Drugs targeting ALOX5, PTGS1, PTGS2 (Novartis, 129725)

Increased expression (20):
RPLP1, TRAP1, MYL6, RPLP0, RPS16, ARF1, TUBB4B, ZNF90, RPL35, RPLP2, ROMO1, TIMM8B, RPS11, UBA52, FAU, RPL28, HDAC5, SPDYA, YWHAB, CD63

Decreased expression (2):
DNAJC5, CALB2

Link: https://pubchem.ncbi.nlm.nih.gov/compound/129725
